Organism: Homo sapiens
Source: Harmonizome dataset LINCS L1000 CMAP Signatures of Differentially Expressed Genes for Small Molecules
Set type: small molecule perturbation
Association: gene-small molecule associations by differential expression of gene following small molecule perturbation
Measurement: gene expression by L1000 assay

Increased expression (65):
SYNE3, TRIM2, ITGA6, FKBP4, CCND1, KRT18, RTN1, IL1R2, CD40, HK2, CA2, NT5E, ORC1, CITED2, SGK1, EPS8, CEBPB, ARHGAP29, LMO2, ASNS, COL6A2, 1060P11.3, ZFP36L2, SVIL, CLGN,
DDX21, SH2B3, HMGA2, PRR15L, MS4A6A, A2M, NR2F2, SLCO3A1, IGFBP5, CDCP1, RRS1, TMEM158, CAMK2N1, CCR2, PSAT1, GOLGA8B, TRIB3, DUSP4, AXL, SLC38A1, MNDA, MSX1, HHEX, VEGFA, HSPA1A,
PRSS2, ARNT2, GRB7, CAPN2, FGL2, EEF1A2, GLRX, TIAM1, RTCA, CHI3L1, SHC1, FCGBP, CD44, DUSP6, CD163

Decreased expression (50):
- AAMDC (adipogenesis associated Mth938 domain containing)
- ATP6V0E1 (ATPase H+ transporting V0 subunit e1)
- AUTS2 (activator of transcription and developmental regulator AUTS2)
- BAMBI (BMP and activin membrane bound inhibitor)
- BST2 (bone marrow stromal cell antigen 2)
- CD24 (CD24 molecule)
- CD59 (CD59 molecule (CD59 blood group))
- CD81 (CD81 molecule)
- COL1A1 (collagen type I alpha 1 chain)
- COL5A1 (collagen type V alpha 1 chain)
- CYFIP2 (cytoplasmic FMR1 interacting protein 2)
- CYP1B1 (cytochrome P450 family 1 subfamily B member 1)
- CYP51A1 (cytochrome P450 family 51 subfamily A member 1)
- CYTH1 (cytohesin 1)
- EFEMP1 (EGF-like fibulin extracellular matrix protein 1)
- ELN (elastin)
- GADD45B (growth arrest and DNA damage inducible beta)
- HMGCS1 (3-hydroxy-3-methylglutaryl-CoA synthase 1)
- ID4 (inhibitor of DNA binding 4)
- IDI1 (isopentenyl-diphosphate delta isomerase 1)
- IFI27 (interferon alpha inducible protein 27)
- IGFBP3 (insulin like growth factor binding protein 3)
- INSIG1 (insulin induced gene 1)
- KDELR3 (KDEL endoplasmic reticulum protein retention receptor 3)
- KLF10 (KLF transcription factor 10)
- LAPTM4B (lysosomal protein transmembrane 4 beta)
- LBH (LBH regulator of Wnt signaling pathway)
- MARCKS (myristoylated alanine rich protein kinase C substrate)
- MARCKSL1 (MARCKS like 1)
- MATN2 (matrilin 2)
- MFAP2 (microfibril associated protein 2)
- MSMO1 (methylsterol monooxygenase 1)
- MSRB2 (methionine sulfoxide reductase B2)
- MYLK (myosin light chain kinase)
- NPR3 (natriuretic peptide receptor 3)
- P4HA1 (prolyl 4-hydroxylase subunit alpha 1)
- PDLIM1 (PDZ and LIM domain 1)
- PDZD2 (PDZ domain containing 2)
- PTN (pleiotrophin)
- QPRT (quinolinate phosphoribosyltransferase)
- RPL37A (ribosomal protein L37a)
- SCD (stearoyl-CoA desaturase)
- SCP2 (sterol carrier protein 2)
- SEMA3C (semaphorin 3C)
- SKP1 (S-phase kinase associated protein 1)
- SLC16A4 (solute carrier family 16 member 4)
- SQLE (squalene epoxidase)
- THBS1 (thrombospondin 1)
- TPM1 (tropomyosin 1)
- UGCG (UDP-glucose ceramide glucosyltransferase)

Gene set: BRD-K08451418_5-(5,6-Dimethoxy-1H-benzimidazol-1-yl)-3-[[4-(methylsulfonyl)phenyl]methoxy]-2-thiophenecarboxamide_HA1E_24.0_h_10.0_um
